# Ago2-Mrna Reflects Complementarity Rates GSE44379 1

Organism: Homo sapiens
Source: Enrichr library RNAseq Automatic GEO Signatures Human
Set type: genes differentially expressed between conditions of a GEO RNA-seq study

Up-regulated or higher (250):
ABCB9, ABHD16A, AC007326.1, AC010970.2, AC016712.2, AC073333.1, AC241585.1, AC243587.1, ACSL6, AEN, ALG6, AP4M1, AS3MT, ATG4C, ATP1B2, ATP5MJ, BARX2, BEGAIN, BMI1, BTBD10, C17orf75, C8orf76, C8orf82, CALCB, CCDC107,
CCDC112, CCZ1, CDC16, CDX2, CECR7, CHTF8, CITED1, COA6, COMMD1, COMMD3, COQ8B, COX16, COX18, CREG1, CTD-2061E19.1, CYBA, CYP51A1, CYRIB, DDX50, DELE1, DGUOK, EFHC1, EID2B, EIF2A, ELOB,
ELOVL5, EPHX4, ERAL1, FAM241B, FBLN5, FLCN, FN3KRP, FRA10AC1, FUCA1, FUCA2, GATD3, GDF6, GEMIN7, GGCT, GINM1, GLRX2, GLT8D1, GNG11, GUSB, H2AC14, H2AC6, H2BC11, H2BC12, H2BC21, H3C11,
HERPUD2, HES7, HEY1, HIBADH, HINT1, HMGN2P3, HMGN2P5, HMGN2P6, HNRNPA1P44, HNRNPA1P61, HSPE1-MOB4, IFT74, ILKAP, ISCU, KCTD11, KIAA1586, KRABD3, LAPTM4B, LHFPL5, LIPG, LIPT2, LMBRD1, LYAR, MAS1, MCPH1,
MELTF, METTL18, MOB2, MOBP, MRPL14, MRPL47, MSMO1, MT-ATP8, MTERF2, MTHFS, MTND1P23, MTRNR2L1, MTRNR2L6, MTRNR2L8, MYG1, NAE1, NAGA, NAMPT, NARS2, NBEAP3, NDUFA12, NDUFC2, NDUFV2P1, NEDD8-MDP1, NMU,
NOA1, NPIPP1, NPM3, NT5C3A, NUCB2, NUP54, NUP98, ODC1, OGFOD2, OR2C3, OSCP1, P4HA1, PABPN1, PAIP1, PCBP1, PCOLCE2, PET117, PHACTR3, PHYH, PIBF1, PIPSL, PLD6, PLLP, PLOD2, PNKD,
POFUT2, POLR1H, POLR2C, POLR2J, PPIAP9, PRDX5, PRPSAP2, PRXL2B, QDPR, RAB38, RAB5A, RALB, RCN1, RFT1, RIMBP3C, RMC1, RP11-314A20.1, RP11-355O1.7, RP11-492M23.2, RP11-500M8.7, RP11-543B16.1, RP11-613M5.2, RP11-734J24.1, RP11-73M18.2, RP3-507I15.1,
RP4-612B15.2, RPL13AP20, RPL17P20, RPL17P44, RPL21P106, RPL36AL, RPL39L, RPL3P4, RPL9, RPRML, RPS10, RPS20P21, RPS27A, RPS2P5, RPS7, RRM2P3, SACK1A, SC5D, SDHAF4, SH3GLB1, SIK1, SKA1, SLC15A4, SLC18B1, SLC31A2,
SLC35A2, SLC39A8, SMIM26, SMN2, SOX17, SPATS2L, SPCS2, SRRM4, ST8SIA1, STAMBPL1, STEAP1, STK39, SUMF2, SYT2, TAP1, TEX101, THAP10, THAP11, THAP3, THOC6, TLCD4-RWDD3, TMEM14A, TMEM161B, TMEM177, TMEM35B,
TMEM60, TMEM80, TMX1, TPRKB, TRAM1, TRMT10C, TSPAN13, TUBAP2, TUSC1, TXNDC5, UAP1, UBA3, UBE2D1, UGP2, UQCRFS1, VMP1, VPS29, WDR76, XKR8, YEATS4, YPEL5, ZC2HC1A, ZDHHC13, ZFAND6, ZNF419

Down-regulated or lower (250):
PROX1, NFIA, HNRNPA1P39, RPS7P11, RP11-16F15.2, FOS, AL138479.3, TBX6, EIF4BP2, AC141586.5, EIF2AK4, ACTG1P14, RP11-47I22.4, MTND5P10, RP11-445P17.5, HNRNPA1P65, TYW1B, CTD-2410N18.5, RP1-241P17.4, AC005229.7, EGR1, PDZD2, RP11-259P15.1, SYT5, EEF1DP2,
HNRNPRP1, ABCB5, GABRA2, PPFIBP2, RP11-574E24.3, NPM1P47, BMP4, PLCB1, EXOC3L4, RP11-69M1.3, RPL36A-HNRNPH2, TPM3P4, LRRC74B, MAPK10, RP11-383G10.3, EIF4A1P7, PSMC1P10, PTMAP4, EIF4A1P2, PPARGC1A, RP4-738P11.3, AC012513.4, SPTLC3, RP11-490K7.1, IL5RA,
CCDC200, LRP2BP, LSM3P3, USP20, RP11-631M6.2, RUNX1T1, COMMD3-BMI1, RP11-112J1.1, EEF1A1P42, BTN2A3P, VSTM2A, KCNQ5, BAK1P1, ZBTB42, KLHL32, SC22CB-1E7.1, BCL7A, LRRC37A17P, ZNF445, GPR173, CD22, RP1-278E11.3, RFX3, HSP90AA4P, RP3-437C15.1,
RPL21P18, PLA2G7, CTU1, PTMAP2, RP11-411B6.6, HNRNPCP1, HNRNPA3P6, PCIF1, RP11-1109M24.14, EIF1AY, TPM3P6, RP5-1099D15.1, EEF1A1P32, HSPA8P9, PGPEP1, CDC42P1, RPL35P2, LHX1, ELFN1, H2BC14, S1PR3, RP11-267J23.4, H2BP1, MTCO1P22, HNRNPKP1,
TNIP3, NFKBIZ, AC098614.2, ST13P5, PCK1, SEPHS1P1, ATP10B, TMPRSS13, SBK1, USP6, HSPD1P6, RP11-55K22.2, ANXA8L1, RPL23AP18, ASAH2B, KLF7, PTCHD1, NACAD, PTGES3P1, MTATP8P2, CREB5, GP2, CD300E, HSP90AB6P, RP11-543E8.2,
ZNF521, MTND6P3, FLI1, RP13-228J13.8, CFL1P1, CHST9, PTP4A1P2, FOSB, RPL3P2, GOLGA8J, RP4-777O23.3, LOXL2, RP11-51O6.1, ZNF485, RP11-215A21.2, RPS3AP44, CAP1P2, EEF1A1P17, DHFR2, CTD-2132N18.3, EIF5AP4, RRP7BP, GNAQP1, C10orf53, HNRNPA1P4,
CCN5, ZNF90P3, RP11-425L10.1, RP11-447L10.1, DACT3, CTD-3006G17.2, RP3-393P12.1, RPL23AP35, AC114755.7, NMRK1, HNRNPA1P35, BLOC1S5-TXNDC5, RPL12P33, RPL4P2, ATP5PDP4, H2AZP3, RP11-673E1.3, SAMD4A, ZC3H12C, RP1-232L24.2, GNRHR2, CBX3P9, H2BP2, EEIG2, DOK6,
DNAJC8P1, MEIS2, HNRNPA3P12, NAMPTP1, YBX1P1, ZNF835, ACTG1P9, KCNK10, HMGN2P28, LMLN, KCNJ10, RPL7P7, RP11-1109M24.13, ITGA11, SLITRK2, RAB30, RP11-399E6.2, NHSL2, LPO, HSP90AB4P, COL6A3, SOX6, RPL36AP21, RP11-278C7.1, UBA5,
CTC-484M2.1, RP11-347C18.1, GTF2H2, TUBBP10, RP11-673C5.1, NMNAT2, EHD3, CTD-2248H3.1, RP11-81H14.3, CTD-2021K4.1, PLCL1, RP11-298C3.2, PKNOX2, NPIPA3, ACBD5, RP11-570P14.1, RP11-219G10.1, CDH8, MTCO1P40, HSPD1P7, EEF1DP1, RP11-290L1.4, HSP90AB3P, RPS7P1, BMPR1AP2,
BTNL9, IQCJ-SCHIP1, PCSK1N, HNRNPA1P37, FAM180B, CTD-2158P22.4, HSPA8P5, RP11-12A20.7, LRRTM2, RPL7P20, RP11-134E15.2, NTRK1, HNRNPA3P10, RPS4XP22, PABPC1L2A, ANO8, SUMO2P6, KRT8P22, SRGAP2D, CTC-281F24.3, PDE3A, YBX1P10, AC113404.1, USF3, RORB

Study: GSE44379
